Organism: Homo sapiens
Source: Harmonizome dataset LINCS L1000 CMAP Signatures of Differentially Expressed Genes for Small Molecules
Set type: small molecule perturbation
Association: gene-small molecule associations by differential expression of gene following small molecule perturbation
Measurement: gene expression by L1000 assay

Increased expression (98):
COL1A1, GM2A, SLC47A1, SLPI, IFIT3, CFB, PDGFD, TPD52, MFGE8, CXCL14, C1R, GPER1, KRT15, GPNMB, HSPB8, AQP3, PLA2G2A, PRAME, TAPBP, BST2, LGALS3BP, TPM1, EDN3, IFI27, ATF3,
TNFSF10, CRIP1, COL3A1, ABHD4, HSPB1, ST6GALNAC2, LY6E, ISG15, SULT1A1, TRIM16, BPHL, ALDH3A2, CTSD, IFIT1, CRYAB, PLAAT4, PDZK1IP1, NFKBIA, GAA, MATN2, FBXO11, COL1A2, TSC22D3, TRIM29, CUTA,
GRN, KAZN, BEX3, JUP, PLAAT3, SKIC8, CD24, IFITM1, PECR, SQSTM1, LAMP2, COXFA4L2, TNFAIP2, TAGLN, C1S, 1060P11.3, TMEM45A, IFI6, TP53, ALDH1A1, ARID5B, VAT1, MGP, RND3, NUPR1,
OLFML2A, EFNA1, CHI3L1, CLU, GPATCH8, SCGB2A2, PLK2, STAT3, EPHX1, VAV3, CFD, PDLIM1, CD14, SKIC2, PALLD, ZIC1, XIST, LITAF, S100A8, DCN, NEU1, DEPP1, CREG1

Decreased expression (72):
NCF2, EPCAM, PTGS2, STX1A, MAP4K4, PRR15L, SERPINE2, LMO3, PHLDA1, PLEK2, HPGD, TFPI2, EGR1, UAP1, CTSC, STEAP1, G0S2, CXCL5, ALOX5AP, GPR183, PTGER3, SLC7A11, ETV1, LAMB3, INHBA,
TESC, IL1B, CSGALNACT1, CEP170, NRGN, MYBPC1, CKAP4, DUSP2, ALCAM, MYO10, ODC1, RTN1, TSPAN8, ANPEP, LPXN, TSPYL5, FERMT1, EGR3, VEGFC, GALNT3, SIRT3, ANXA3, NGRN, HMGA2, APOD,
SPRY2, ALB, PPP3CA, CDC42, BMP2, DUSP6, DOCK4, SOX9, RASA1, IER3, PITPNC1, PLEK, GOLM1, AREG, DUSP4, MMP1, SRPX, EREG, NT5E, BCL2A1, THAP11, RAD51C

Set: BRD-K50168500_canertinib_HME1_24_h_0.04_um
